# GSE171826 1 V 3 ROSIGLITAZONE HUMAN

Organism: Homo sapiens
Source: Enrichr library RummaGEO DrugPerturbations 2025
Set type: genes differentially expressed after treatment with a drug or compound
Resource: https://rummageo.com/

Up-regulated or higher (11):
A2M APOE CA9 CHST15 CILP DPEP1 FGR GABRA3 MMP28 RIMS3 SAA2

Down-regulated or lower (102):
RASGRP3 HJURP KBTBD8 RTP4 C3orf52 IDO1 CCT5 SHISA2 MX1 PSG4 LRRC2 CDCA2 BRCA1 SLC28A2 MCM10 SPRY2 DDX10 ANK3 PURG NR3C2 BEX2 CENPO KCNJ8 NCAPH RIPPLY3
RRM2 RIGI C9orf40 PLS1 CD163L1 NCEH1 KIF20A SP8 PSG3 TTC33 MOGAT2 ATP13A3 STAT1 CAMK4 BMAL2 ANXA3 EHF OASL KNOP1 PRR11 IFIT1 ALDH1A3 CDCA8 IFIT2 HAS3
MTFR2 INSIG1 STRIP2 DKK1 RIPK4 CD274 LRP12 SLC4A8 FEN1 ACSM4 CYTIP SKA1 TMSB15B DTL CENPA LPXN CDK2 UGDH RTP3 SERPINB10 CLSPN NQO1 TMEM132B RALGPS2 CDC6
DRP2 ATP2B1 FBXO43 PCDH10 PLPP6 SIGLEC9 DENND5B SLC7A14 IFI30 PSG7 EPHA5 IFI6 BIRC5 ATP8B1 PLA2G2D TPX2 KIF2C EDN1 GALNT3 MCOLN2 IFIT3 NEK2 TAL2 CENPN DIAPH3
PHLDB2 UGT2A1

Study: GSE171826
